Organism: Homo sapiens
Source: Harmonizome dataset LINCS L1000 CMAP CRISPR Knockout Consensus Signatures
Set type: gene perturbation
Association: gene-gene associations by differential expression of gene A following perturbation of gene B
Measurement: gene expression by L1000 assay

Increased expression (249):
MMP7, KYNU, QPCT, MAGEA3, PRAME, CTSZ, BEX1, SFRP1, CXCL1, TFPI2, TSPYL5, CRISP3, CLDN1, GATM, ANXA1, GLIPR1, SGCB, PCSK1, RRS1, SNCA, FXR1, STXBP2, CXCL8, PDP1, MSL1,
RGS13, PLAU, DCHS1, SCG5, CD40, MEN1, SERPINB2, SPRR3, TP53I3, SPATA20, RIPK2, CAST, CXCL5, VTCN1, MMD, DKK3, NPY, TIMP1, MEIS2, CPE, IGFBP2, SORT1, KRT19, KPNA4, TAF15,
LEFTY1, RFTN1, MAGEA11, CEP15, SMAD3, CA2, APOD, BTG1, MAP7, MT1F, TBX3, LCP1, H1-0, SPINK1, ADGRG6, ATP6V1C1, FADS3, CHGB, PIEZO1, TCEAL9, PDIA3, RTCA, PABPC4, PRUNE2, ACTN1,
APBB2, SNX13, NUDT9, GSTA1, XIC, GABRP, RHOBTB3, LYPD1, DLST, CDC42, CALB1, USP25, CLEC11A, IFI44, CLDN10, CAPRIN1, ECM1, POLDIP2, SVIL, MAL, SH3GLB1, RNASE2, PLIN2, PRKACB, PLAAT1,
SNAP25, ACP3, NCBP2, KHDRBS3, STAG3, RAB13, GASK1B, SST, DNAJC12, KRT13, GSTZ1, EREG, GNAS, GPNMB, NGRN, ARID4A, TRPM4, DHRS2, ARF3, BIRC3, ZNF281, MARCHF6, MALT1, RXYLT1, ACSM3,
SERPINA3, MRPL42, ITGA6, STUB1, MPO, MMP11, EEF1A2, UBR5, MT1G, SRC, SCARB2, NMD3, ADAM10, DOCK4, S100A10, GSDME, FTSJ3, ALCAM, BCL2A1, TACSTD2, CDC20, HSPA2, RAB23, MYBL1, MRPS16,
BMP2, PCBP1, SYNCRIP, DNAJB6, FNDC3B, GOLT1B, GALC, BCL2L2, UPP1, ERP29, LMO2, NT5E, ESM1, PTP4A1, LINC00623, COQ8A, TRPA1, C21orf91, PNN, NDC1, TCIRG1, LCN2, TMEM147, LUM, UBQLN2,
MAP4K4, EIF6, HS2ST1, USP15, TGFB1, WDR26, MT1M, MT1HL1, RASGRP3, NTS, IARS2, GGCX, RNF7, TRIP11, TREM1, CCL20, ATP1A1, AZIN1, NRAS, IRS1, SLC7A7, BEX4, PPP3CA, IL1B, TM9SF2,
ERBB4, PFN2, RAB5C, NBN, SWAP70, IMPDH2, G0S2, EXT1, B4GALT4, AGPS, FDXR, PLXNB2, HNRNPA0, CFI, ANGPT2, NDN, MOCOS, EHD3, TUG1, SLC18A1, TMED10, RBMS1, INTS8, TENT5A, DCBLD2,
SMARCA1, HMOX1, ZNF302, DUOX2, ARMCX2, GUCY2C, APOBEC3B, GPR37, STEAP1, SLC2A5, ADGRE5, XRCC5, ZFPM2, ART3, MKLN1, AK2, ATXN7L3B, MAGEA12, PIGP, PBX2P1, RPS6KC1, CDC42SE1, NRCAM, PEG3

Decreased expression (250):
COG7, CDH1, CXCL14, IFI27, TFF3, SMC1A, ITM2A, FBLN1, CDKN1B, PIP, SCGB2A2, DSP, CLEC3B, HOPX, LPCAT1, AQP3, SRD5A1, SUB1, AKR1C2, AKR1C1, TUBB6, DCLK1, KRT1, RTN1, CLTB,
LZTFL1, PCNA, BASP1, USP7, ASMTL, RBM3, CD320, CHCHD7, TIMM22, TFF1, TMT1A, KLF4, RPA3, CLU, KRT7, MPHOSPH8, NPIPB3, HMGB3, TGFBR3, IGF1, LITAF, AUTS2, APOLD1, AKR1C3, IMPA2,
TIMP3, ALOX15B, PHACTR2, INSIG1, TGFB3, FBN1, ECI1, CFH, DEGS1, TMSB15A, UGDH, ACAA2, HMGCS1, FGL2, PDLIM1, ANOS1, ASF1A, IL32, LSM7, IFITM1, SCGB1A1, SEC24A, PTHLH, ACKR3, SDC1,
SMC5, SFTPC, SRI, GPRC5A, DDHD2, RBM8A, IGLL1, ABCG1, TCTA, GZMA, SPINT2, PAFAH1B1, KCNK1, COL4A1, TNFSF13B, CPS1, LBH, EZR, TMEM50A, COXFA4L2, CD3D, C1QB, SCAND1, CSRP2, TRAPPC2,
SCNN1B, COBL, IL2RG, RAB22A, DNASE1L3, LYPLA1, BNIP3L, SPARCL1, MFAP4, DPYSL2, SEMA4D, TIPRL, MYL12B, PYCARD, ABHD3, CEACAM5, MAGT1, NCAPD3, PRDX2, CHST15, GPX3, PLAGL1, DMD, GCLC, AHCYL2,
CKS2, PCK1, CCN5, GZMK, PTGER4, SKP1, CEACAM6, CELF2, ITGBL1, CCL4, ELOVL4, CCNF, TXNDC9, ATP5MF, IL17RB, CALML3, IL2RB, SMPDL3A, ADCY9, FIS1, TNFSF10, LORICRIN, CD2, CXCL13, GLB1L2,
RECK, COX7A2, SMCHD1, ZNF652, UBB, SOWAHC, PIP5K1B, LYZ, OXTR, PFDN4, PRF1, PAPOLG, ERLIN2, C1QA, LRRC40, UFM1, ADAMTS5, GRB10, PYROXD1, DSG1, ME1, GSTA4, TMEM100, WWC3, MFAP2,
TRIM29, FECH, DPM3, NR3C1, CLEC7A, GALNT6, ZNF160, PER2, TXNIP, HLA-DQA1, SFTPA2, USP14, H2AZ2, ATF1, PRDX1, FCER1A, LARS1, VPS4B, FAM3C, IQGAP2, BCL2L1, DHFR, TBCA, ECI2, ADRA2A,
ELOB, HNRNPA3, KRT2, GPX2, DENND4C, PHTF2, DCTN3, DMBT1, NTRK2, HSDL2, TRAPPC3, ATMIN, CLCN3, CCNB1, OPA1, FZD10, MPZL1, HIGD1A, FCGBP, KDELR2, CETN2, SEPHS1, RBM48, CXCL9, DCLRE1C,
PTGS2, ABAT, PTPRN2, CKAP2, PIR, TFPI, H2AX, ACOT7, SYNE2, F2RL1, TXN, CBR4, ABCG2, SPTAN1, IRF4, PLGRKT, SEC23A, CLIC2, COX16, METTL9, POP7, EIF4E, KAT6A, DNTT, DCTPP1

Set: MEP1B
meprin A, beta. Meprins are multidomain zinc metalloproteases that are highly expressed in mammalian kidney and intestinal brush border membranes, and in leukocytes and certain cancer cells. They are involved in the hydrolysis of a variety of peptide and protein substrates, and have been implicated in cancer and intestinal inflammation. Mature meprins are oligomers of evolutionarily related, but separately encoded alpha and/or beta subunits. Homooligomers of alpha subunit are secreted, whereas, oligomers containing the beta subunit are plasma membrane-bound. This gene encodes the beta subunit. Targeted disruption of this gene in mice affects embryonic viability, renal gene expression profiles, and distribution of the membrane-associated alpha subunit in kidney and intestine. [provided by RefSeq, Oct 2011] (NCBI Entrez Gene Database, 4225)
Link: https://ncbi.nlm.nih.gov/gene/4225
